CPC009 A549 24H-BRD-K15716662-10.0
Homo sapiens, Enrichr library LINCS L1000 Chem Pert

Set type: genes differentially expressed after treatment with a drug or compound
Resource: https://clue.io/

Up-regulated or higher (79):
- AAGAB (alpha and gamma adaptin binding protein)
- AFF1 (ALF transcription elongation factor 1)
- APBA1 (amyloid beta precursor protein binding family A member 1)
- ARF6 (ARF GTPase 6)
- ARHGAP19 (Rho GTPase activating protein 19)
- ARHGAP22 (Rho GTPase activating protein 22)
- ARIH1 (ariadne RBR E3 ubiquitin protein ligase 1)
- ATP6V0A1 (ATPase H+ transporting V0 subunit a1)
- ATP8B2 (ATPase phospholipid transporting 8B2)
- BCL2L10 (BCL2 like 10)
- BMP10 (bone morphogenetic protein 10)
- BNIP3 (BCL2 interacting protein 3)
- BRAP (BRCA1 associated protein)
- C1orf35 (chromosome 1 open reading frame 35)
- CA3 (carbonic anhydrase 3)
- CARD8 (caspase recruitment domain family member 8)
- CDC14B (cell division cycle 14B)
- CEP68 (centrosomal protein 68)
- CEP76 (centrosomal protein 76)
- CETN3 (centrin 3)
- CLDN15 (claudin 15)
- CLDND1 (claudin domain containing 1)
- CLINT1 (clathrin interactor 1)
- CLU (clusterin)
- CNPPD1 (cyclin Pas1/PHO80 domain containing 1)
- COCH (cochlin)
- COX7A2 (cytochrome c oxidase subunit 7A2)
- CPD (carboxypeptidase D)
- CYP51A1 (cytochrome P450 family 51 subfamily A member 1)
- DMWD (DM1 locus, WD repeat containing)
- DYRK2 (dual specificity tyrosine phosphorylation regulated kinase 2)
- ENSA (endosulfine alpha)
- ENTPD4 (ectonucleoside triphosphate diphosphohydrolase 4)
- EPOR (erythropoietin receptor)
- ERG (ETS transcription factor ERG)
- FAM149B1 (family with sequence similarity 149 member B1)
- FOXC2 (forkhead box C2)
- GNL3L (G protein nucleolar 3 like)
- GPATCH1 (G-patch domain containing 1)
- HOMER2 (homer scaffold protein 2)
- HTR3A (5-hydroxytryptamine receptor 3A)
- HTR5A (5-hydroxytryptamine receptor 5A)
- IDH3A (isocitrate dehydrogenase (NAD(+)) 3 catalytic subunit alpha)
- IGFALS (insulin like growth factor binding protein acid labile subunit)
- IL16 (interleukin 16)
- JPT2 (Jupiter microtubule associated homolog 2)
- KBTBD11 (kelch repeat and BTB domain containing 11)
- KCNH6 (potassium voltage-gated channel subfamily H member 6)
- KDM3A (lysine demethylase 3A)
- LILRA6 (leukocyte immunoglobulin like receptor A6)
- MIA2 (MIA SH3 domain ER export factor 2)
- MROH9 (maestro heat like repeat family member 9)
- NCKAP1 (NCK associated protein 1)
- NEU2 (neuraminidase 2)
- NOP14-AS1 (NOP14 antisense RNA 1)
- NPR1 (natriuretic peptide receptor 1)
- NRXN2 (neurexin 2)
- OGT (O-linked N-acetylglucosamine (GlcNAc) transferase)
- P2RY14 (purinergic receptor P2Y14)
- P2RY2 (purinergic receptor P2Y2)
- PIN1P1 (peptidylprolyl cis/trans isomerase, NIMA-interacting 1 pseudogene 1)
- PLCE1 (phospholipase C epsilon 1)
- PPFIBP2 (PPFIB scaffold protein 2)
- PPIA (peptidylprolyl isomerase A)
- PPP2R3B (protein phosphatase 2 regulatory subunit B''beta)
- PRKG1 (protein kinase cGMP-dependent 1)
- RBCK1 (RANBP2-type and C3HC4-type zinc finger containing 1)
- SH3BP5 (SH3 domain binding protein 5)
- SLC14A2 (solute carrier family 14 member 2)
- SNCA (synuclein alpha)
- TALDO1 (transaldolase 1)
- TANC2 (tetratricopeptide repeat, ankyrin repeat and coiled-coil containing 2)
- TBC1D1 (TBC1 domain family member 1)
- TCEAL4 (transcription elongation factor A like 4)
- ULK2 (unc-51 like autophagy activating kinase 2)
- VIPAS39 (VPS33B interacting protein, apical-basolateral polarity regulator, spe-39 homolog)
- WASHC3 (WASH complex subunit 3)
- ZWILCH (zwilch kinetochore protein)
- ZWINT (ZW10 interacting kinetochore protein)

Down-regulated or lower (99):
AAK1, ABCC6, ABCC8, ABCG1, ACAT1, ADAMTS9, ADCY1, ADGRB3, AGBL2, ANKRD36BP2, ANXA2P1, ANXA2P2, AP3S2, ARFGEF1, ASB1, ATP6V1C1, BABAM2, BACE2, BCAN, BECN1, BHMT2, BLVRA, BOP1, BTK, CACNB1,
CCL22, CCL5, CCT3, CD47, CD86, CDC16, CDC42EP1, CELF2, CHD7, CHL1, COL8A1, COPS7B, COPS8, CYB5B, DBP, DHRS2, DIP2A, DKK3, DNTTIP2, DPYD, DRAP1, DSCR4, DUSP7, DYNLL1, EI24,
EIF4B, EMC9, EPM2A, ESS2, EWSR1, FBRS, FEZ2, FKBP14, FLAD1, FLJ11292, GAR1, GFER, GFI1B, GNAS, GNPDA1, GYG2, HCG4B, HGFAC, HK1, HMGCS1, HNRNPH2, INPP1, IQGAP1, LAMA3, LINC01558,
LSR, MAMLD1, MAPKBP1, NALF2, OXCT1, P4HA2, PLEKHJ1, PRB1, PSME2, PTK2B, RAB3GAP1, RAB4A, RETREG2, RXYLT1, SATB1, SSBP2, STX1A, TMEM109, TPD52L2, VAT1, VPS28, ZDHHC6, ZNF821, ZNF83
